Set: BRD-A09539288_HOMATROPINE BROMIDE_A375_24.0_h_10.0_um
Species: Homo sapiens
Database: Harmonizome dataset LINCS L1000 CMAP Signatures of Differentially Expressed Genes for Small Molecules
Set type: small molecule perturbation
Association: gene-small molecule associations by differential expression of gene following small molecule perturbation
Measurement: gene expression by L1000 assay

Increased expression (53):
- COG7 (component of oligomeric golgi complex 7)
- EXT1 (exostosin glycosyltransferase 1)
- RNF167 (ring finger protein 167)
- EHBP1 (EH domain binding protein 1)
- PXDN (peroxidasin)
- ITGA6 (integrin subunit alpha 6)
- PODXL (podocalyxin like)
- JAG1 (jagged canonical Notch ligand 1)
- ST6GAL1 (ST6 beta-galactoside alpha-2,6-sialyltransferase 1)
- PEG3 (paternally expressed 3)
- CLCA2 (chloride channel accessory 2)
- TCF7L2 (transcription factor 7 like 2)
- MALL (mal, T cell differentiation protein like)
- KRT6A (keratin 6A)
- SGK1 (serum/glucocorticoid regulated kinase 1)
- SHB (SH2 domain containing adaptor protein B)
- CAMK2N1 (calcium/calmodulin dependent protein kinase II inhibitor 1)
- LPAR6 (lysophosphatidic acid receptor 6)
- LIMCH1 (LIM and calponin homology domains 1)
- HEG1 (heart development protein with EGF like domains 1)
- CCL5 (C-C motif chemokine ligand 5)
- SERPINB2 (serpin family B member 2)
- COXFA4L2 (cytochrome c oxidase hypoxia associated subunit FA4L2)
- CFLAR (CASP8 and FADD like apoptosis regulator)
- PMM2 (phosphomannomutase 2)
- CDC42EP3 (CDC42 effector protein 3)
- ADM (adrenomedullin)
- ZNF395 (zinc finger protein 395)
- 1060P11.3
- SLC35A3 (solute carrier family 35 member A3)
- MAOA (monoamine oxidase A)
- SCPEP1 (serine carboxypeptidase 1)
- SPRR1B (small proline rich protein 1B)
- FKBP4 (FKBP prolyl isomerase 4)
- H2AC6 (H2A clustered histone 6)
- RAI14 (retinoic acid induced 14)
- SLC39A8 (solute carrier family 39 member 8)
- SDC1 (syndecan 1)
- CSTA (cystatin A)
- RGS5 (regulator of G protein signaling 5)
- ATM (ATM serine/threonine kinase)
- OSBPL10 (oxysterol binding protein like 10)
- PRUNE2 (prune homolog 2 with BCH domain)
- ADGRE5 (adhesion G protein-coupled receptor E5)
- MPHOSPH8 (M-phase phosphoprotein 8)
- CTNND1 (catenin delta 1)
- MEST (mesoderm specific transcript)
- NID1 (nidogen 1)
- SPINK5 (serine peptidase inhibitor Kazal type 5)
- IFNAR1 (interferon alpha and beta receptor subunit 1)
- PLA2G4A (phospholipase A2 group IVA)
- CAV1 (caveolin 1)
- SFTPD (surfactant protein D)

Decreased expression (31):
- ADIRF (adipogenesis regulatory factor)
- APOD (apolipoprotein D)
- BASP1 (brain abundant membrane attached signal protein 1)
- C6orf62 (chromosome 6 open reading frame 62)
- CBR3 (carbonyl reductase 3)
- CDC42 (cell division cycle 42)
- CLU (clusterin)
- CXCL14 (C-X-C motif chemokine ligand 14)
- CYBA (cytochrome b-245 alpha chain)
- DCN (decorin)
- DKK1 (dickkopf Wnt signaling pathway inhibitor 1)
- EIF4B (eukaryotic translation initiation factor 4B)
- GPM6B (glycoprotein M6B)
- LAGE3 (L antigen family member 3)
- MRPS30 (mitochondrial ribosomal protein S30)
- NTS (neurotensin)
- PAQR3 (progestin and adipoQ receptor family member 3)
- PCDH9 (protocadherin 9)
- RCAN1 (regulator of calcineurin 1)
- RPL37A (ribosomal protein L37a)
- SLC27A2 (solute carrier family 27 member 2)
- SNCA (synuclein alpha)
- SPINK1 (serine peptidase inhibitor Kazal type 1)
- STOM (stomatin)
- TM4SF4 (transmembrane 4 L six family member 4)
- TOB1 (transducer of ERBB2, 1)
- UCHL1 (ubiquitin C-terminal hydrolase L1)
- UGCG (UDP-glucose ceramide glucosyltransferase)
- WIF1 (Wnt inhibitory factor 1)
- XPNPEP1 (X-prolyl aminopeptidase 1)
- YTHDF1 (YTH N6-methyladenosine RNA binding protein F1)
